Organism: Homo sapiens
Source: BioGRID ORCS
Library: Human CRISPR Library v.1.1 (CRISPRn, knockout, Cas9)
Format: Pool, negative selection
Genes scored: 17995
Analysis: BAGEL
Hit criterion: Score.1 (Bayes Factor) > 0.0
Study: Behan FM (2019), PMID 30971826

Hits (1177):
SNRPG, H2BC7, ERVW-1, TUBGCP4, TUBA1B, UBTF, POLR2K, FAU, RPL5, DHX9, RPS21, NUTF2, MIS12, VCP, YJU2, NPIPA5, USP17L5, ANAPC1, YBX1, RPA2, PPIAL4G, PPIA, SPC24, POLR3A, RTF2,
PLGLB2, CNOT3, MED6, TUBG1, SRSF3, MFAP1, RAD51, SNRNP25, BUB1, WDR1, MED31, RBMX, COPZ1, CSE1L, VPS28, THOC2, ATP6V1E1, EIF1AX, RPS4X, ERCC3, PHF5A, GMPPB, INTS11, SF3B3, H2BC15,
SNRNP200, RPS7, SNRPF, CPSF3, QARS1, PPWD1, POLR2G, RPL8, IGBP1, RPS19, SACM1L, RPS23, KIF23, CLP1, PLK1, POLR2B, CDC27, ATP6V1B2, RRM1, PUF60, ORC6, H2BC3, BRF2, PAFAH1B1, MAD2L1,
RPS15A, FAM86B1, SRP19, PSMA6, TCP1, CHMP2A, UBL5, U2AF1, SSU72, SNRPE, SNRPA1, SMU1, SF3B5, RPS8, RPS28, RPS14, RPL34, RPA3, RGPD6, RAN, PSMB3, PSMA3, PRPF31, PRPF19, POLR2F,
POLR2A, POLD1, HINFP, DTL, DHDDS, CKAP5, CDK1, BCL2L2-PABPN1, ATP6V1C1, ATP6V0D1, ATP6V0C, ATP2A2, ANAPC10, ALG1L1P, ABCE1, SNRPD3, MCM2, SF3B6, RPL18A, SF1, CENPM, RPL15, MED11, CDC16, GSPT1,
ILF3, RUVBL2, RPS15, UFD1, EIF2S3, SKP2, RPL27A, NUP85, DYNLRB1, STX5, RPL37A, NCBP1, SNU13, CCNK, PRPF38A, CPSF2, AURKB, COPB2, POLR2C, SNRPB2, PRPF8, CTDP1, USP39, RPLP1, ATP6V1A,
XAB2, NCBP2, POLR2D, MYC, RRN3, SNRPD1, SF3A3, HAUS3, ESPL1, PKMYT1, HAUS1, GGPS1, SEC61A1, ACTR2, RPL13, KAT8, PSMA7, GINS1, DDX39B, SARS1, INTS2, SPC25, PSMA2, YARS1, LSM7,
CCT8, INTS9, DTYMK, RPS3, SRSF1, DONSON, AP2M1, LUC7L3, NSF, CDC45, ACTR10, EFTUD2, NUF2, RPS11, PCNA, GPN2, COPS8, PCYT1A, ATP6V1H, CDC23, HAUS4, CHEK1, ARIH1, EIF4A3, RPL7,
WDR33, RPS20, ARL2, TRAPPC8, RPL12, RFC5, MAT2A, RPL3, PSMC4, PRMT1, DYNC1I2, SGO1, CDC7, RPL32, GPN1, GINS4, RACGAP1, PRELID3B, RBM14, SNRPD2, SRP54, CAPZB, POLR2E, HMGCS1, CHAF1B,
KIF18A, CENPK, RPS27A, MCM5, SEC13, INTS6, TOP2A, RPS12, NAPA, BIRC5, UBA52, TONSL, EIF3I, EIF2B4, GINS2, CDT1, DDB1, COPB1, SRSF7, NAA50, MED4, RPAP2, TICRR, RACK1, PSMB7,
PRIM1, RPA1, UBE2I, TRAPPC3, PSMA4, CHMP6, BUD31, PSMB5, EEF2, KIN, VIRMA, KIF11, LSM4, SUPT5H, SPCS3, TTC27, CRNKL1, RPS13, CPSF1, DMAP1, ALYREF, NAA38, LSM5, SSRP1, PSMC6,
CPSF4, PPAT, WEE1, POTEM, FCF1, TINF2, TUT1, PCBP1, DNM2, NSL1, RBBP4, SNW1, BUB3, MED22, GUK1, RPL26, CIAO3, NARS1, COPS5, RPAP1, KIF4A, PHB2, SRSF2, AQR, HSPA9,
TOPBP1, NUBP1, SMC4, EIF2B5, UBB, EEF1A1, IARS1, LSM3, CCT3, RAE1, RANGAP1, SS18L2, NOP58, NEDD8, CTCF, MCM3AP, LCE2B, RPS5, CDK7, RCC1, DHX15, RPSA, THOC5, SNAPC3, SNF8,
SYMPK, RPL10A, LSM2, PPIE, ANAPC2, SDE2, RPN1, HNRNPK, LCE1E, EIF4E, TBCD, RPL11, NEDD1, ALG11, CLTC, RPL36, SRCAP, RPL17, BCAS2, ERH, PHB1, PTPN23, PRC1, PLK4, CENPC,
PGAM4, CDK9, COPA, GTF2E1, PHAX, TFIP11, MED27, POLA2, XRCC6, PPIL2, MCM4, UBA1, PPP1R8, SRBD1, RAD17, CDC20, PSMA1, CENPA, EIF3F, H2BC9, ALDOA, RPL23, POLR2L, RBM17, RPL36A,
POLR3B, MED20, COPS2, ALG2, CENPW, RPL6, DUT, GBF1, ESS2, CSTF3, SF3B4, AP2S1, NUP133, H3C13, DEXI, ZNHIT2, RBBP6, THOC1, LCE2A, H2AC14, PSMB4, EIF2B2, POLR2H, RFC4, TSG101,
PRPF38B, OGT, NRDE2, ISY1, RPLP0, USP37, TRAPPC2, RFC3, COPG1, TERF1, THOC3, THAP1, VARS1, ANAPC5, SRSF11, SLC35B1, NUP214, DHX37, SUPT6H, TARS1, RPL30, MZT1, PSMA5, POLE, ARFRP1,
CDC123, TIMELESS, PSMD2, NUP88, SPDL1, HCFC1, UPF2, CLSPN, ATP6AP1, PSMB2, NXF1, CDK2, PRPF4, PDCD7, SCD, CDCA5, CENPN, RPL38, TBC1D3F, EIF3B, DDOST, NCAPD2, PCID2, ACTL6A, GTF2A2,
DDX47, CCT4, WDR70, ARCN1, POLR2I, PMPCB, ACTR6, TXNL4A, RABGGTB, SEC61G, ETF1, PLRG1, ILF2, CDK11A, PRELID1, WDR43, SLU7, SNAPC2, ATP6V1F, NUDT21, PTDSS1, EIF3A, VPS25, PSMD14, PSMC3,
TAF1, POLR3H, RFC2, HAUS7, GTF2F1, GOLGA8M, ZMAT2, GMPS, SRP68, EIF2S1, FBXO5, SETD1A, WDR82, TMEM183A, HJURP, POLR1F, KANSL3, TUBB, TUBGCP2, RPL19, UPF1, POLA1, H2BC4, SF3A1, SUGP1,
CENPI, NOP56, RPL14, MAK16, RPL13A, ATP6AP2, PRAMEF6, RPN2, PPP4C, INTS4, CTR9, ECD, SAP30BP, SNRPB, MED21, TRAPPC11, PCF11, PRPF40A, HAUS6, GPS1, SNAPC1, CARS1, U2AF2, TRAPPC5, WARS1,
IK, RPS9, FAM32A, DHX16, ZBTB35, INTS7, ATP6V1G1, PAF1, PSMC1, EIF3D, NUS1, PSMC2, POU5F1B, DHX8, RPS6, POLE2, ATP6V1D, NUP160, RCL1, PPIL4, BNIP1, ELOC, PDCD11, SF3B2, DYNC1H1,
SAP18, TBCB, MED28, SYF2, EPRS1, SMNDC1, SNRNP35, ZNG1A, TSR2, TRAPPC1, SF3A2, ATP1A1, TUBGCP3, HAUS5, ANKLE2, KARS1, MEPCE, SLC7A6OS, CCT6A, CTNNBL1, POMP, RBX1, RRM2, ACTRT3, LARS1,
ISY1-RAB43, PWP2, PSMB6, HARS1, CDC37, GPKOW, USP5, PDRG1, RPS16, SNAPC5, STX18, POLR3E, BET1, FTH1, DBF4, INTS8, SUDS3, POLR3F, URI1, NPAT, POLR3K, CDC73, KANSL1, RPL7A, RRP9,
CLNS1A, ADSL, PCBP2, EDC4, PRPF6, EIF4A1, RUVBL1, POLR1C, GEMIN5, DSN1, USP10, KRTAP5-10, PRMT5, KANSL2, RPS18, RAMAC, SNUPN, CENPE, LCE1F, CFAP20, SYS1, ABCB7, SENP6, BPTF, NIFK,
FCGR1BP, ZNF407, WDR48, GTPBP4, SMG1, POTEJ, RPS24, ADSS2, NMT1, FARSB, H3C14, NPLOC4, MTBP, WTAP, RPL31, MED17, CDC26, RHEB, ANAPC4, CSNK1A1, DUXA, MED14, ATP6V0B, CCT7, RPAP3,
TUBA1C, RHOQ, RPL18, TLK2, SOD1, CDC6, GTF2A1, ZNF335, CENATAC, KPNB1, GTF3C2, BRF1, MPHOSPH10, RPL22, VPS16, SPRTN, PSMD6, DGCR8, SNRNP27, PGD, ESCO2, RBM25, TTC1, ELL, GGTLC2,
EEF1B2, SPCS2, H2AC16, MTREX, AHCTF1, STXBP3, UBE2M, CRCP, MCM3, CFAP298, UBE2N, AAMP, EIF2S2, EIF2B3, EXOSC3, PSMD3, DCTN5, RABL2A, NAT10, TDG, NRF1, CDC42, SNAPC4, HIRA, RAD9A,
MAD2L1BP, PIK3CA, AK4, ZPR1, CDC5L, CENPT, WDR75, HNRNPL, RBMXL1, 729574, NDC80, ATP5MG, SMC3, IGF1R, SFPQ, H4C11, MED18, PPP2R1A, HYOU1, THAP5, CHERP, SMC1A, NKAP, CUL3, TPR,
EIF3CL, DDX20, ERCC2, GABPA, PMF1, PAM16, UXT, RBBP5, RPP38, UBE2V1, RUMY4, EGR2, C12orf75, COPE, GPHRA, AFG3L2, DHFR, RNGTT, SUPT16H, FDX2, PTPN11, H2BC13, H2AC17, UBR4, RAB6A,
PMF1-BGLAP, DHFR2, HGS, GOLGA6A, AKIRIN2, CCNH, H2BC21, MRPL34, CNOT7, COPS4, RAD1, EMC3, MMS22L, EIF5, MYH9, EMC7, EAPP, NUP93, PREB, SDHC, GPN3, RBM39, PABPN1, INTS3, USPL1,
DDX18, CNOT1, FIP1L1, TOP1, TRAPPC13, SKIC8, MCRS1, GOT2, CCT5, ACTB, HMGA1, GTF2B, VEZF1, ZC3H13, IFITM3, SCAP, TTC7A, INTS5, PYROXD1, RRS1, GEMIN8, DDX54, BANF1, SLBP, IPO11,
UTP20, TUBGCP6, DCAF15, EIF5A, ANAPC11, SRRM1, RIOK1, PSMD12, NCAPD3, PPAN, DBR1, HSPA13, RNPC3, RNF113A, DDX41, ABHD17A, RABGGTA, RBBP8, PFDN2, CHAF1A, RPL27, CMC1, LYRM4, GTF2H1, CHTF18,
INO80, PRR13, POLD2, EIF6, CENPL, WDR3, HSPE1, PPP1R10, MTOR, SLC25A38, DNAAF10, ZNF486, BYSL, DSCR4, GAPDH, PES1, DDX56, NCAPG, SFSWAP, ZCCHC9, RPL7L1, TSLIG1, INCENP, KRTAP5-11, BCLAF1,
ZMAT5, LSM6, DENR, NHP2, COX17, WBP11, DDX10, THOC7, MASTL, KATNB1, H2BC6, RBM42, DKC1, DNAJC17, RPL4, KAT5, RPF2, NUDC, DDX23, TUBGCP5, NUDT4, RPL35A, GTF2F2, DDX5, POU5F1,
TRNT1, TVP23C-CDRT4, MIS18A, ZNG1C, EFR3A, NOL10, EXOSC4, GAK, FARSA, EIF3G, CMPK1, PSMD13, MAGOH, NFYC, GTF3C1, ELP4, CCT2, TBL3, GGTLC1, GET3, KRR1, MED30, FKBP1A, SKA2, GEMIN4,
VPS18, RMP64, MED26, SRPRB, AMD1, POLR1A, UBE2L3, RPLP2, YJU2B, UTP18, CWC22, KRTAP9-4, CSTF1, UBE2S, INTS1, SON, TXN, POLR1B, MED29, RNPS1, GHSR, TAF1B, FCGR1A, RPL35, NOTCH2NLA,
IPO13, ZNF730, BCL2L12, KRTAP5-6, WAC, TAF10, SMC2, HAUS8, LCE1A, YRDC, AQP7, HSPA8, FBL, NCAPH, SRPRA, TGS1, PNN, ICE1, NFYB, PHF23, CCNA2, RNF20, KRTAP5-1, SPRR1B, POTED,
VCY, NBAS, NSA2, RAB18, DIMT1, RPL37, POP1, NDUFAF4, SMG7, DNAJA1, BUB1B, POP5, LRATD2, LIN52, DDA1, BNIP3, NCAPH2, MCM10, RIC1, COX20, DSCC1, PIGC, PRPF18, PDPK1, SEM1,
TNPO3, IMP4, STRADB, KRTAP4-2, FAM86C1P, TRIM49D1, LSM11, NACA, BACC1, OCM2, CNOT9, VCF2, TMEM258, BCL2L1, HTATSF1, MED9, HNRNPH1, DDX46, SNRNP70, KRTAP4-12, RPTOR, TPX2, KRTAP21-1, CCNL1, MRPS21,
SRRT, SLC25A5, H2AC15, H4C12, SUGT1, NDUFB3, MVK, KRTAP4-11, TIMM44, RNMT, SRP9, SUCLA2, SMG5, NUP43, ATP5F1D, DDX24, MAX, INTS15, RPS2, ECT2, WDR36, PRDX3, CRIPTO, BUD23, RBM19,
LCE2C, EIF3C, TUBG2, IGLON5, NELFCD, LGALS9, GARS1, INO80B, PDAP1, SRSF10, DAD1, EIF1, NAA10, KCMF1, ARGLU1, TAF7, VMA22, TIMM13, PAXBP1, TACC3, CWF19L2, CIRSR, HNRNPM, ATR, OTOP1,
MARS1, HEATR1, RTF1, CCDC12, NOL11, TRRAP, POLD3, KRTAP12-4, SLC25A3, GOLT1B, RPP30, GINS3, SLC39A7, GTF2E2, SCFD1, RPL21, PRAC1, LCE2D, PPEF2, DEFB103B, METTL14, RPS10, WDR5, EXOSC7, TMEM230,
HMGCR, MRPL45, SVBP, WDR77, XAGE3, LONP1, DPH3, OSBP, AHCY, ATP5MF, IGFBP7, CTAG1B, UBA3, NCAPG2, CXXC1, YKT6, XRCC5, C5orf15, UPK3BL1, USP8, PFDN6, ZNF98, SUPT4H1, YTHDC1, GEMIN7,
ACO2, YWHAE, SKP1, NRBP1, APIP, DDX6, DHX35, RGPD2, NOP10, ATP6V0E1, HMGN4, DCTN2, ANLN, CCDC38, PSMD1, RARS1, AKTIP, OLA1, ARMC10, GRPEL1, RAB14, PSMB1, CDC40, LGI1, RRP7A,
GTF2H2C, MSTO1, ATP5MC1, EXOC1, BMS1, TRIM48, VPS13D, RNF103-CHMP3, ABT1, UBE2NL, HNRNPCL1, ARPC4, ERCC6-PGBD3, CIAPIN1, VDAC3, HSF2BP, ELAC2, H2BC11, NUP98, UBE2C, YAE1, BORA, CD3D, RBM22, ING3,
VMA12, HEPN1, H3-4, ALG1, C1QL2, UBQLN4, MRGBP, NT5DC1, IL9R, UBA6, GFER, UQCRH, GNGT1, MED7, ZNHIT1, PMPCA, LRR1, POP7, SKAP2, TBL1XR1, SERBP1, NOPCHAP1, POT1, ATRIP, TRMT112,
PPP1CB, TBCE

Screen: Cell-essential genes in Lu-65
Genes with a Scaled Bayesian Factor (BF) greater than 0 were identified as fitness genes (hits) for this cell line in this CRISPR screen. The modified BAGEL analysis computed gene-level BFs by the sgRNAs by averaging them instead of summing them. A 5% FDR threshold was used.
Cells: Lu-65 (Large Cell Lung Cancer Cell Line)
Setup: Timecourse, 14 Days
Phenotype: cell proliferation
